# RPS6KA3 knockdown 96h HEPG2

Organism: Homo sapiens
Source: Enrichr library L1000 Kinase and GPCR Perturbations
Set type: genes differentially expressed after knockdown, knockout, mutation or overexpression of the named gene
Resource: https://clue.io/

Up-regulated or higher (300):
ATXN3, IL9R, TTPA, SOX1, CSF2RA, DGLUCY, NSUN7, AKAP10, HIF3A, SPP2, LOC100131825, KLHL2, RBM12, NPHP1, ODAD2, NUP107, FLJ11710, KCNAB2, AP3S1, CYP2B6, SARS2, MBL1P, NPC1, GRIP2, GPR135,
APOF, CTIF, KRT38, H2AX, ECPAS, CSGALNACT1, NTN1, H3C12, EPB42, OR2S2, CCDC30, TTLL5, CIITA, FAM224A, IKZF1, RAPGEF5, PVT1, TUB, MCF2, LINC03124, AP1G2, ATXN8OS, CHAT, ACSL3, PFKFB1,
RECQL5, CDH4, ATP8A2, MTCL2, NGDN, CD1D, BCAT2, QTGAL, SCN8A, DICER1, PRKAR1B, BHMT, DLGAP2, IFNA21, TTLL12, POU3F1, BIRC5, CDC7, SCN2B, FGFR2, SPTBN5, CCL27, CHRNB4, TRHR, HCG9,
PHC3, NEURL1, CST8, PRRG4, CREBBP, ERICH1, CAMK1G, KRTAP1-3, CDS2, ULK4, MAPK4, DECR1, FAM215A, BIRC3, RIBC2, SOX2, LPO, IGSF6, MED25, AFF2, APOL5, HNRNPDL, LOC51145, STRN4, MRPS7,
TREX2, GPR75, ZSCAN26, PGLYRP4, MC2R, LLPH, ELOVL5, OR2H1, EFCAB6, WSCD2, NEU3, NBN, AQP4, OR7E47P, LSM6, ID2, LOC100130741, MRPL58, RALGDS, NSUN5P1, IPO7, CXCL2, SPN, BRSK2, GRM1,
GAS8-AS1, PYGO1, SMG6, PPP1R37, FLJ11292, CIB2, ADCY2, MEOX2, ASIP, ZCWPW1, SIRT3, MYH3, SLC27A2, GRHPR, LMF2, METTL2B, RAVER2, ZNF197, SLCO1A2, GJB4, SRD5A2, RAX, SLC13A4, OSBPL11, TKFC,
FUT6, H6PD, LCOR, PALB2, SNX13, THRA, METTL17, DENND4B, E4F1, DOC2A, C22orf46P, SARDH, CHRNE, IDUA, NUP50, OR5I1, ACSL6, MAST1, CPT2, OR2B2, SRSF11, ATPAF2, PRKACA, ZKSCAN7, PYGM,
CDKL2, HSD3B1, CDH8, TRPC3, MAP3K11, EPS15L1, DNAI1, MASP1, RPL23AP7, RBM28, CCDC121, LOC100507164, TCP10L, HOXA7, EDN2, RPS4X, DRP2, PAN2, CARD9, TTBK2, FAM13C, DNAI4, PLEK, SERP1, COMT,
SENP6, LRRC59, PRY, GCKR, TSNAXIP1, LIPA, SLC7A10, GNAO1, UBOX5, LOC257152, TRAPPC6A, RCVRN, MAP2K5, FBXO22, LGI1, GPR173, ALMS1, MASP2, AHDC1, SYN3, KDM4A, CACNA2D3, MED12, VPS13C, ALLC,
SPTB, MC3R, PABPN1, TFCP2L1, ASTN2, CDK20, ARHGAP11A, ATP1B2, ABCC6, KRTAP4-7, RAB11B, LPAR2, H3C3, SIN3B, PLD1, ASIC1, LOC647070, ACADSB, WIZ, ROS1, TGFB2, NR1H4, TBC1D22A, ECH1, LGALS4,
EPS8L1, MAPK8IP1, FAM149B1, HGH1, FBXW10B, ZNF155, PREX2, RGS14, ZNF669, GPR88, PDPR, DRC8, NCKIPSD, TCFL5, DCHS2, PLPPR3, TMEM97, TAAR5, TBC1D8B, E2F2, FCAR, PAX3, P2RY1, ERN1, DCTN1,
BIRC7, N4BP1, SYNGR4, ERBB3, CCDC57, INSL3, LSM4, SH2D3C, AKR1C4, PSG7, ACHE, SOX5, LOC155060, CADPS, ACVR1B, ADAMTS12, BBOX1, GATA2, ALOX15, NEK11, ARHGEF12, BTN2A3P, ZNF814, ZNHIT6, PPP6R2

Down-regulated or lower (300):
AANAT, ABCA12, ACTR5, ADA2, ADGRE5, AEN, AGPAT2, ALG13, ALPG, ANKHD1, ANP32B, ANXA2, ANXA7, APOBEC3F, ARHGAP24, ARHGEF18, ARHGEF2, ARHGEF5, ASMT, ATF7IP2, ATG4B, ATG9A, ATOSB, ATP7A, ATP9B,
AURKA, AURKAIP1, AVPR1B, B2M, B4GALT1, BANP, BAZ2A, BLVRA, BOK, BORCS8, BPNT2, BRMS1, BTRC, C13ORF41, C8orf44, CABP2, CADM4, CAPN11, CASP2, CCDC28B, CD300A, CDK13, CEBPB, CEP170, CFAP70,
CHAC1, CHD4, CHIA, CHRNB1, CIDEC, CLCC1, CLCN2, CNIH1, COA1, COX8A, CRABP1, CREBZF, CRYAA, CRYBA2, CRYBB2, CRYGC, CSF2, CSNK1A1, CSNK1G1, CUL5, CYLC1, DAP3, DCAKD, DDX27, DKK2,
DNAJC22, DNAJC3, DOCK6, DUSP13B, DUSP26, E2F6, ECE2, ELF3, ELK3, ELOVL1, EML1, ENTPD2, ETFB, F12, FAF1, FAM66D, FCN1, FKBP6, FOSL1, FXYD5, GAB1, GCC1, GCNT2, GDF15, GIPR,
GJB3, GLE1, GLRA1, GMEB2, GOSR2, GPR25, GRAP, GRB10, GREB1L, GSTT2, GUCA1B, GUSBP11, H2BC15, H3C1, HEXA, HIPK3, HLA-DOA, HNF1A, HOXD9, HTR1D, IGF2-AS, IGKV3-20, IGLJ3, IGLL3P, IK,
INSL6, IRS2, ITGB4, ITK, JPH2, KCNG1, KCNH2, LIG4, LIMK1, LOC100129361, LRRC14, LUC7L, MAGEC2, MANF, MAPK11, MARK3, MCPH1, MED27, MFSD12, MKRN3, MLYCD, MNMIP1, MOS, MPP1, MRM1,
MRPL52, MS4A5, MTHFR, MTMR10, MUC3A, NCLN, NDST1, NES, NFRKB, NIPA2, NPEPL1, NPPA, NRF1, NSD3, NTN3, NXF2, OCLM, OR12D2, OTOR, OXA1L, OXSM, PBRM1, PCBD1, PCMT1, PCYT1B,
PDCL, PDE3B, PELI2, PEX16, PFN1, PGR, PHF7, PIGC, PIGO, PKN2, PLEKHH3, PLIN2, PLPPR2, PODXL, POLDIP3, POP1, POU2F2, PPIB, PPIL6, PPP1CA, PRKCA, PSKH1, PSMD9, PTBP1, RAB22A,
RAB4A, RAI1, RCAN3, REV3L, RIPOR1, RNF146, RNF6, RNLS, RORB, RPL11, RPL8, RPLP0, RPS7, SEC13, SEC22A, SEMA3G, SGTA, SH3PXD2A, SHB, SHH, SLC11A2, SLC26A1, SLC35F2, SLC4A8, SLC7A5,
SLC7A7, SLC9A6, SMAD9, SMURF1, SNX11, SOX4, SPHK1, SPSB1, SRC, SS18, SSTR1, ST8SIA2, STIP1, STX16, SUPT20H, SVIL, TAF6L, TARDBP, TASOR2, TBL3, TBX4, TCN2, TEP1, THOP1, THYN1,
TICAM1, TIMP4, TLCD3A, TLR7, TLX1, TMED3, TMED9, TMEM134, TMEM184B, TMEM39B, TMX1, TNFRSF8, TNKS, TONSL, TOR1A, TP53AIP1, TPO, TPSG1, TRMO, TSSK1B, TUT1, TXNRD2, UAP1L1, UBE3C, UBTD1,
UCHL1, UPK3A, USP6NL, VAPB, VIM, VOPP1, VPS4A, VWA8, WASHC5, YBX3, YES1, ZBTB14, ZC4H2, ZCCHC14, ZFPL1, ZNF177, ZNF200, ZNF274, ZNF280A, ZNF282, ZNF41, ZNF45, ZNF510, ZNF79, ZXDB
